BRD-K00366212_2-(2H-benzo[b][1,4]oxazin-4(3H)-yl)-N-benzyl-8-methoxyquinazolin-4-amine KUC106573N_A375_6.0_h_10.0_um
Homo sapiens, Harmonizome dataset LINCS L1000 CMAP Signatures of Differentially Expressed Genes for Small Molecules

Set type: small molecule perturbation
Association: gene-small molecule associations by differential expression of gene following small molecule perturbation
Measurement: gene expression by L1000 assay

Increased expression (17):
COL3A1, ARPP19, HSPA5, NEFL, ENPP2, MVP, ASNS, TMEM176A, TMEM176B, RGS1, MT1E, SLN, FCGBP, TIMM22, COL1A2, HSPA2, SERPINB2

Decreased expression (21):
MYB TOB1 CXCL1 SC5D TGFBR2 NT5E BIK RCAN1 CEMIP AKR1C2 NMI SLC35F2 FBLN1 BGN CCND1 AKR1C1 JAG1 ATF5 NFIB 1060P11.3 NNMT
